Organism: Homo sapiens
Source: Enrichr library LINCS L1000 Chem Pert
Set type: genes differentially expressed after treatment with a drug or compound
Resource: https://clue.io/

Up-regulated or higher (4):
ATXN7L1 TGM4 CNPPD1 PRKG1

Down-regulated or lower (1):
- WIPI1 (WD repeat domain, phosphoinositide interacting 1)

Gene set: CPC001 PC3 24H-wr 216174-10.0
